MS4A4A
Homo sapiens, Enrichr library LINCS L1000 CRISPR KO Consensus Sigs

Set type: genes differentially expressed after knockdown, knockout, mutation or overexpression of the named gene
Resource: https://maayanlab.cloud/sigcom-lincs/#/Download

Up-regulated or higher (245):
GLO1, LSM2, SPC25, BUB1, MYBL1, MIPEP, ITGB3BP, PFN2, AKAP7, GBA3, SLC4A1, CRYM, MAD2L1, PSIP1, KIF18A, NQO1, GSTA1, NSL1, VDAC3, MSMO1, PRPF4, ARG2, BAMBI, SFRP1, KIF4A,
FABP1, PRKACB, TFPI, RUVBL1, NEIL3, NFATC3, IMPA2, IDH2, TSNAX, DCXR, APOM, PPA2, CDKN1B, PSPH, DIRAS3, AK4, TMEM106C, UQCRC1, ACO1, SF3B3, STMN1, CDC42EP3, GGCT, NUP37, DEK,
WNT5A, FABP6, FANCG, HLF, FRZB, CD48, SV2A, FBXO5, NMU, IKBKE, PAFAH1B3, RPS5, AKR7A2, MAT2B, TMEM158, HMGB2, NUP54, SPTSSA, EFNB3, MT1HL1, RAB20, RFC3, NANOG, PCSK1N, ASF1B,
NKG7, GRAMD1C, NDP, ESR1, RACGAP1, CDC7, LBR, HPF1, POLE2, KLRB1, KLHDC3, SLC47A1, UBE2C, PAH, ZBTB18, LRRC17, AKR7A3, KIF11, PLIN2, RHOT1, SRSF3, FLOT2, TK1, GNG4, NTS,
CETN2, NUCKS1, OLFM4, MYBL2, UGT2A3, ASRGL1, COQ2, MDK, EMC9, PIMREG, MTCH2, TMEM38B, MT1E, KIFC1, RNASEH2A, KIF15, ACTL6A, DLK1, PRIM1, DLGAP5, VRK1, KIF20A, TOR3A, DMD, CCNB2,
COA3, PHTF2, GINS1, EFEMP1, COMMD8, TRMT5, ASF1A, DCK, RPA3, THYN1, NRGN, NCAPH, AURKA, APOBEC3B, SERPINE2, CENPM, IL17RB, PPP3CB, COPS4, SPAG5, RBL1, MMRN1, CRLF1, PUF60, HBZ,
LAPTM4B, JCHAIN, ELOVL6, DTYMK, CD40, TMT1A, BANK1, CDC20, ERLIN2, HAUS4, PLK1, ACAT2, SUV39H1, E2F8, KIF18B, NEK2, MT1G, CDCA3, PHLDA1, IGFBP1, FBL, PTPRZ1, PKM, RRAGA, GIPC2,
TUBA1A, CCL5, TMX1, RPA2, CDH3, HMMR, CCNA2, LRIG1, MANSC1, TPI1, SPART, SNCA, SLC3A1, ARL3, TMEM14B, DNASE1L3, BCL11A, TMEM231, HMGN2, EBP, SAP30, HADH, RAD51AP1, RMI1, TECR,
OIP5, POLD2, PLEKHF2, ASH2L, BIRC5, HMGCR, SSX2IP, ESPL1, AURKB, TXNDC9, HS2ST1, ZNF226, CDK1, BPHL, RSBN1, CLCA1, DSCC1, G3BP2, TPX2, ALDOC, SLC6A8, MLH1, AFP, GTSE1, ITGAE,
LIG1, ASPM, CDC45, NCAPD2, YKT6, CTNNAL1, PTGS2, CHEK2, SELENBP1, CCNF, FOXM1, RAD54B, FGFR3, ENO2, SLC2A4RG, SLC37A4, INSIG1, NDC80, BMX, PCGF2

Down-regulated or lower (245):
PERP, GAB2, TNFRSF10B, FNDC3B, TPM4, FABP5, PABPC4, CX3CR1, EPB41L3, SIRPA, LAMC2, LIMCH1, LAMA3, NFKBIA, CDA, CCND1, PMP22, PFKFB3, CRK, ABLIM1, KRT14, IRS2, TCN1, DUSP5, PLK2,
XAF1, KLF5, ITGAM, SERPINB5, ASNS, POLD4, AGAP1, ANXA3, JMJD1C, IER5, FIS1, C1S, TIMP3, ADAMTS5, COL15A1, SLC38A1, ZNF281, FKBP11, KLK6, RHOF, IFI6, GSN, CTSL, SIX1, PIEZO2,
CA2, LRRFIP1, PRSS23, KRT19, SGK1, SUSD6, AKAP8, MYRF, TM4SF1, IGFBP6, YBX3, CRIP1, TIGAR, DUSP6, ANKLE2, KRT17, HSPB8, EPHA2, KLHL24, AREG, PCM1, TRIP6, PPFIA1, EGR1, MYOF,
MRPS30, SLC12A2, SEMA3C, CTTN, JUNB, IL1RN, S100A2, SPTBN1, EGFL6, OSBPL1A, GPRC5A, SMAD7, HECA, DUSP4, CEBPB, PCDH9, SFRP4, CEACAM6, MS4A4A, ENTPD4, DSP, MVP, MFAP5, TENT5A, MYC,
SPRED2, TTN, CFB, COMP, FSTL3, ADGRG2, ALDH1A3, REXO2, FSTL1, TIPARP, OAS3, G0S2, GAREM1, HMOX1, PTPRE, TCTA, TSPAN8, ZMAT3, IRF7, CD14, APOLD1, SPATS2L, DNAJC2, C1QB, OLFML2B,
FHL2, KLF2, C1QA, MGLL, AKR1C2, ECM1, KCNK1, ITGB4, SLC31A2, PLAAT3, RSRC2, MXRA5, KLF4, SNAI2, MLLT11, IFIT1, TGM2, KRT7, CHAC1, PLAUR, GNAS, CXCL8, FN1, AKAP12, KPNB1,
KLF6, ZDHHC11, JMJD6, IFI44L, CRYAB, SOX11, ZKSCAN1, OAS1, CLIC5, SIK1, RRAS, SPINK1, FADS3, ABCC3, BEX4, TSC22D2, CDIPT, RASA4, FHL1, BTG1, RND3, HSPA6, MAF, PDE4DIP, ELL2,
BTG2, ETS2, CUX1, CD55, RET, ISG15, GALNT7, PNISR, SERPINB2, SLPI, INSR, PLK3, IGF2R, GADD45A, ADAM10, LAMB3, IFI27, ATF3, GOLGA8A, TNFAIP3, GALNT2, CD163, PLXDC1, SOX4, DNAJB6,
CCN3, PMAIP1, HSPA1A, DNAJB2, MET, POSTN, AZGP1, EGR2, CDKN1A, RBMS1, NRCAM, TNNC1, RGS5, CYTH1, ASS1, ZNF394, CHST15, DOCK9, CLTB, MTUS1, EMP1, SPATA20, TGFBI, TRIM22, S100P,
RGCC, MAP7, SERPING1, RHOD, PSCA, MKNK2, ISG20, LGALS3BP, TXLNA, BIK, DDA1, DUSP1, TPD52L1, MAP1LC3B, MX1, PLA2G2A, INHBA, THBS4, TRIM29, PAN2
